Organism: Mus musculus
Source: Enrichr library RNAseq Automatic GEO Signatures Mouse
Set type: genes differentially expressed between conditions of a GEO RNA-seq study

Up-regulated or higher (250):
1700012B09Rik, A2m, Acacb, Ace, Aebp1, Ajuba, Ak7, Akap14, Angpt2, Angptl1, Anxa1, Aox1, Aox3, Aox4, Arhgap28, Arhgef16, Armc3, Awat2, Bag3, Baiap2l1, Bgn, Bhmt, Bmp6, Bmp7, Bspry,
C4b, C730034F03Rik, Cab39l, Catip, Cavin2, Ccdc33, Cd248, Cd24a, Cdc25a, Cdhr4, Cfap206, Cfap221, Cfap276, Cfap43, Cfap45, Cfap52, Cfap65, Cfap70, Cfap77, Cfap91, Cfap95, Cimap1b, Cimip2c, Cimip5, Cish,
Clic3, Clxn, Col14a1, Col18a1, Col1a1, Col1a2, Col2a1, Col4a4, Col4a6, Col5a2, Col8a1, Col8a2, Cpne2, Crabp2, Crb2, Crb3, Creb3l1, Crhr2, Crocc2, Ctnnal1, Ctsc, Cutal, Cxcl16, Cpn1, Dct,
Deup1, Dmrta2, Dnaaf3, Dnai3, Dnali1, Drc3, Drc7, Duxbl1, Dydc2, Ecm2, Lbp, Emilin1, Enkur, Enpp2, Epcip, Epn3, Erbb2, Erich2, Ezr, Fam216b, Fcrl2, Fhad1, Fibin, Flnc, Flvcr2,
Foxc2, Foxj1, Fsip1, Fzd7, Gbe1, Gli1, Glis1, Gm11992, Gm14288, Gm4925, Gm973, Gprc5c, Gtse1, Hdc, Hfe, Hlx, Hspb6, Ift81, Igf2, Igfn1, Igsf1, Il10rb, Insm1, Iqcg, Isg20,
Islr, Itih2, Itpkc, Itpripl1, Jhy, Kcnmb1, Kif6, Lbhd1, Lgals3bp, Loxl1, Lpar3, Lrrc23, Lrrc27, Lrrc43, Ltbp3, Man2b2, Map3k15, Matn2, Mcidas, Mdfic, Mmp2, Mmp9, Mns1, Mr1, Mrgprf,
Msx1, Mxra8, Myb, Mycbpap, Nek5, Nfatc4, Nhlh1, Oasl2, Oca2, Odad1, Odad2, Odad4, Otof, Pard6g, Pbld2, Pcolce, Pigo, Pih1d2, Pla2g5, Plscr2, Plscr4, Ppp1r36, Ppp1r3b, Prelp, Prps2,
Rab20, Rarg, Rd3, Rfx2, Rhod, Rhoh, Rorc, RP23-74O12.7, Rps3a1, Rrh, Scara5, Scarf2, Scart1, Sema3b, Serpina3n, Serping1, Sfrp1, Sfrp4, Sfxn2, Sh3rf2, Siglec1, Six3, Slc12a7, Slc13a4, Slc15a2,
Slc16a9, Slc22a6, Slc22a8, Slc26a7, Slc29a4, Slc31a1, Slc37a1, Slc4a11, Slc6a20a, Smim5, Smoc2, Sod3, Sostdc1, Sp9, Spag16, Spag6l, Spata6, Spef2, Sphk1, Sptlc3, Steap4, Stpg1, Stra6, Styxl1, Sulf1,
Tead2, Tekt1, Thbs4, Tmem232, Tns4, Tor3a, Trim21, Trp73, Ttc21a, Ttll6, Tuba1c, Ubxn10, Ugt1a6a, Ulk4, Vstm4, Vwa3a, Vwa5b1, Wdr72, Wdr86, Wdr93, Wfikkn2, Zfp395, Zfp456, Zfp474, Zfta

Down-regulated or lower (250):
Fbxw17, Lgi2, Wwox, Rims4, Rdh9, Macrod2, Galnt14, Pex13, Krt20, Cryba1, Gm43743, Kcnip3, Rap1gap, Mcam, Prkd2, Rcan2, Fa2h, Fam43a, Vxn, Pdzd7, Col28a1, Zfp747, Cers2, Hs3st2, Exoc3l4,
BC023829, GM21967, Osbpl1a, Gm17906, Mob3b, Tpcn2, Coro6, Gm3667, E030030I06Rik, Gm20715, Gdpd5, Gm44126, Fyb2, Gls2, Aqp9, Vps29, Zfp965, Crhr1, Gm2011, Ntm, Gatm, Agpat5, Camkk2, Zfp994, GM28285,
Dctd, BC049715, A930009A15Rik, Rhobtb2, GM20388, Gm28042, Gm20257, Rmnd1, Gm17205, Stc2, Efhd1, Ezh2, 4930444P10Rik, Bcl2l15, Plxdc1, Skap2, 2810408A11Rik, Sgpp2, Grid2ip, Mgme1, H2bc6, Vwc2, Mrgprc2-ps, Rab3gap1, Mreg,
Snx25, Zfp1006, Fdxacb1, Hs3st1, Kif20a, Entpd3, Dis3l2, Cckbr, Rassf10, Brd7, Serpine2, Mesp2, Fxr1, Hr, Gabra2, Tpgs2, Pam, Zfp184, Prkcz, Cstf3, H2-T10, Eepd1, Mtnap1, Gm28551, Wdr70,
Fut2, Fam241a, Plcl2, Scrn1, Adamts8, Bcas1, Trpv3, Dkk2, Tspan2, Gm20589, Mobp, Gpr3, Iigp1, Mypn, Racgap1, Afap1l1, Cbln1, Rgs4, Plekha1, Ano4, Rnf130, Gm10509, Desi1, Gm15645, Srpk1,
Cacna2d4, Mbp, Hpn, Plxnd1, Gng4, Depdc1b, Acsm2, Stard6, Syt2, Gm12161, Grik1, Tigar, Oxsr1, Mal, Bst1, Otos, Dusp10, Pdhx, Ap5z1, Fastkd2, Timp4, Adamtsl4, Afg2a, Hmga2, Misp3,
Crh, Gm34583, Gm15446, Zfp953, Col24a1, Atg16l2, Vsnl1, Ccl28, D830030K20Rik, Plk3, Knstrn, Pirb, Septin8, Gm7061, Plp1, Hdhd5, Csnk2a2, Retn, Tmem278, Rims3, Maip1, Duxbl1, Tmprss9, RP23-67F4.3, Adora3,
Trpm5, GM17732, Mcub, Gm15429, Sfi1, Gm3468, Kcna6, Eml1, Galnt9, Trib1, Top6bl, Eif4ebp1, Runx2, Adcy8, Etv5, Rtkn2, Tspan11, Ace2, 3110053B16Rik, Tmem253, Mroh2a, Gjc3, Mmel1, Tnfaip6, Mthfd2,
Rbm19, Slc49a3, Serinc4, Foxf2, Nol10, Gm20878, Mix23, Scn4b, Mob3a, Pth2r, Casz1, Tmem163, Gpr37, Mcmdc2, Pabpc1l, Pnkd, Limk1, Mybpc1, Xntrpc, Syt16, Gm14308, Gm12696, Ccnd1, Trmt9b, Rslcan18,
Eqtn, Astn2, Slc35g2, Sh3gl3, Bub1b, Lpar1, Trpv6, Il21r, Slc8b1, Acp7, Orc1, Gucy2g, Rfesd, Defb42, Adamts15, Cd34, Zcwpw2, Cntn6, Olig2, Kcnmb2, Itgb2, Polb, Arhgap25, Naip5, Lenep

Gene set: Transcriptome Shank2 Mutant Mice GSE79824 1
Study: GSE79824
